# AD-39-QQ00_1uM

Organism: Homo sapiens
Source: Harmonizome dataset NIBR DRUG-seq U2OS MoA Box Gene Expression Profiles
Set type: drug perturbation
Association: gene-drug perturbation associations by differential expression of gene following drug perturbation
Measurement: gene expression by RNA-seq

Dose=1uM, S-Methyl-L-thiocitrulline, Nitric Oxide Synthase Inhibitors targeting NOS3 (Novartis, 107968)

Increased expression (1):
- BLVRB (biliverdin reductase B)

Link: https://pubchem.ncbi.nlm.nih.gov/compound/107968
